# Leflunomide-60 mg/kg in Corn Oil-Rat-Bone marrow-3d

Organism: Rattus norvegicus
Source: Enrichr library DrugMatrix
Set type: genes differentially expressed in rat or human cells and tissues after a compound
Resource: https://ntp.niehs.nih.gov/drugmatrix/

Up-regulated or higher (312):
Acsl4 Acta1 Acta2 Actr10 Adam15 Adcy3 Adgre5 Adipor2 Adnp2 Adra1b Adtrp Ahcy Aif1 Akr1a1 Alox5ap Alpk3 Anxa1 Apc Apoa1 Apoe Araf Arap1 ARD1 Arfip1 Arhgdib
Atp13a2 Atp5pb Atp6ap2 Atp6v1a Atp6v1c1 B4galt1 Bach1 Bag2 Brd2 Bri3 Bst1 Btf3 Bzw1 C17h6orf62-ps1 C1qa C1qb C1qc C5ar1 Cacnb3 Camk2g Cand2 Canx Capg Capn15 Card19
Ccl5 Ccl6 Cd302 Cd47 Cd53 Cd63 Cd74 Cdc42 Cdc42bpa Ceacam1 Cebpd Cert1 Chst12 Cln6 Cnn2 Cnrip1 Coa5 Copb1 Cotl1 Cox7a2l Cpa3 Cpne3 Csde1 Cstb Ctdsp1
Ctla2a Ctsc Ctsf Ctss Cyp1a1 Dapk1 Dclk1 Ddx27 Ddx6 Degs1 Dennd4b Dgat2 Dhrs1 Diaph1 Dnase1l3 Dusp2 Eif3g Emc6 Emg1 Enpp1 Espn Exoc3l4 Farsb Fbxl5 Fbxo21
Fbxw11 Fcf1 Fcgrt Fcna Fermt3 Flna Fmnl1 G6pd Gadd45a Gda Gdi2 Git2 Golga7 Gpsm3 Grn Gstp1 H1f0 Hacd2 Hck Hmga2 Hmox1 Hopx Hp Htra1 Iah1
Id1 Ier2 Ifit1 Il16 Isca2 Itgb2 Itm2c Jak3 Kansl1l Kansl2 Khk Pnp Lamp2 Lamtor1 Lcn2 Lcp1 Ldha Lgals3 Lilrb4 LOC100910973 LOC100912041 LOC120101643 LOC257650 LOC498277 LOC685548
Lrba Lrg1 Lrp1 Lsp1 Ly86 Lyz2 Macroh2a1 Mag Manba Map4k2 Mark1 Mat2b Mbd3 Med1 Med10 Metap1d Mgat3 Mgst1 Micos10 Mkln1 Mmp9 Mob1a Mov10 Mpnd Mrfap1
Mrpl10 Mrpl17 Mrps12 Msrb1 Myadm Myl11 Myo1g Myof Mypn Naaa Nap1l4 Ncor1 Nedd4 Nkg7 Nme1 Notch1 Npc2 Nsmaf Nsun2 Numb Oas1k Osbpl9 Oser1 Ostf1 Papss1
Parl Pcmtd2 Pef1 Per1 Pgam1 Pgghg Pgls Pglyrp1 Pik3cd Pilrb2l2 Pkd2 Plac8 Plbd1 Plbd2 Plk2 Pmm2 Pnpla2 Popdc2 Ppa1 Ppp1ca Ppp1r18 Ppp3ca Prr13 Psma1 Psma6
Psmb10 Psmc1 Psmd11 Psme1 Psmg1 Ptafr Ptgds Ptpn18 Pts Pycard Rac1 Rassf5 Rbck1 Rbm22 Rbm3 Reck Rfx7 RGD1563521 Rgs19 Rgs2 Rheb Rhog Rnase4 Rnf10 Rnh1
Rnpep Rpl12 Rpl39 Rpl6 RT1-Da Rtl8a S100a9 Samm50 Sdhb Selenop Septin1 Sert1 Sf3b2 Shisa5 Skap2 Slc12a7 Slc39a8 Slc40a1 Slc7a7 Slc7a9 Slpi Smad5 Snx5 Xdh Sqor
Srgn Srm Stat3 Stk10 Stk3 Sub1 Sumo3 Supt16h Syt17 Tagln2 Taldo1 Tfdp1 Thada Tk1 Tmcc2 Tmed10 Tmem176a Tnni2 Tpt1 Trappc1 Trrap Txn1 Txnip Tyrobp Ube2z
Usp2 Usp3 Vcam1 Vdac2 Vim Vps29 Vps9d1 Vsir Zfp36 Zfp36l2 Zfp384 Zfp469

Down-regulated or lower (288):
H2ax, Psmd5, Eef2, Fhl1, Ucp2, Cdca4, Rbis, Gypc, Urah, Sltm, Top1, Alox15, Babam2, Hal, Rack1, Cltc, Tacr1, Cmtm7, Atosb, Kifc1, Hspa8, Pcbp1, Cdkn2c, Gsta2, Rps8,
Rpl10, Serf2, Vps51, Col9a2, Slc30a9, Rrm1, Nfe2, Hnrnpa1, Vwf, Ghdc, Alad, Ccng1, Hmgn3, Ibsp, Kcnn4, Rps7-ps20, Cavin2, Hmbs, Arrb2, Sdcbp, Pcolce, Mthfd2, Nmnat3, Psmc2, Ywhah,
Zfx, Arl4a, Mkrn1, Fgl2, Dek, Anapc2, Tardbp, Syvn1, Dlgap5, Bpgm, Adora3, Tmem14c, Ewsr1, Hnrnpk, Xpo1, Dnmt1, Abcb6, Csrp1, Dus1l, Cs, Mmp14, Ctbp1, Rps20, Tln1, Cd37,
Kgd4, Os9, Sephs2, Arl6ip5, Baz1a, Sdf2l1, Usp33, Tubb5, Fam111a, Cdv3l1, Kif15, Rexo2, Rsad2, Dennd5a, Ptcd3, Cnot10, Srsf5, Ppp1cb, Usp32, Rps6, Ndufa5, Gata1, Kat2b, Hp1bp3, Nedd8,
Son, Rbm39, Bud31, Tfrc, Prph, Atp5mf, Ptpn11, Haus4, Dynll1, Ran, Rps10, Kcna2, Rps17, Hmgb1, Abtb1, Cxcl12, Snrpb, Septin5, Hprt1, Alas2, Hspe1, Fn3k, Selenof, Nxt1, Fbxw5,
Tuba1b, RGD1564906, Rbm8a, Pck2, Timm13, Rb1, Fam120a, Hk1, Trir, Pklr, Igfbp5, Cdr2, Npy, Hipk1, Akt1, Rai14, Minpp1, Cops6, Mier1, Zfand6, Rps19, Cox7b, Prdx2, Ppp1r9b, Cfl1,
Atp5f1a, Prc1, Katnbl1, Cdk1, Gp5, Apoo, Mki67, Zc3h15-ps3, Ctsh, Irak1, Rpl10a, Carhsp1, Fem1b, Rpia, Map4k3, Col1a1, Dot1l, Xpo7, Tbca, Arhgap11a, Mxd4, Cr1l, Ankrd13c, Sparc, Rps11,
Pip4k2a, Rfc3, Guk1, Adora1, Kel, Sec11a, Myh9, Kmt5a, Bnip3l, Rps3a, Ccna2, Akt2, Snx3, Dut, Eif5b-ps1, Use1, Acp5, Dctpp1, Gripap1, Mcm4, Fech, Tpcn1, Ncapd2, Ube2j2, Dnajc9,
Ca2, Snrpel1, Hmgb2, Ifrd2, Abcb10, Gclc, Tgfbr1, Chchd3, Ypel4, Rps15, Cdc25b, Eif5, Ip6k1, Ncaph2, Tubb4b, Pgap6, Urod, Sfpq, Rpsa, Gclm, Vdac3, Ap2m1, Fcnb, Tmed9, Lig4,
Cndp1, Cpeb4, Pacc1, Furin, Tmpo, Arl5c, Copb2, Stmn1, Ybx3, Ndufb10, Trak2, Memo1, Cks2, Uqcrh, Incenp, Psma2, Pabir1, Glod5, Anp32e, Sod1, Nlgn2, Cnp, Nme2, Slc38a2, Arf5,
Clta, Mcm5, Nedd4l, Atp5mc1, Rbm10, Pdlim1, Tmed2, Lig1, Kdelr2, Cenpt, Spcs3, Ubl4a, Dhrs11, Krcc1, Mpp1, Cox18, Rbbp7, Uba2, Rpl32, Emb, Ssx2ip, Cdip1, LOC366772, Prf1, Btg2,
Adprs, Hnrnpm, Brox, Mpst, Cdipt, Fth1, Bcas2, Calm2, Bola3, Isca1, Pkib, Prelid1, Phf2
